Organism: Homo sapiens
Source: Enrichr library L1000 Kinase and GPCR Perturbations
Set type: genes differentially expressed after knockdown, knockout, mutation or overexpression of the named gene
Resource: https://clue.io/

Up-regulated or higher (300):
ABCC9, ABHD6, ACSL6, ADGRB2, ADGRV1, ADORA1, ADRA1A, AGGF1, AKAP13, AKAP6, ANKS1B, AP4E1, APC, APOBEC1, ARFGEF2, ARHGAP1, ARSB, ASB4, ASCL2, ASIC3, ASTN1, ATF7IP, ATG14, ATP10B, ATP1B4,
ATP2A2, ATP6AP2, ATP6V0A2, ATP8B3, ATRX, ATXN3L, B3GALT1, B3GALT5, BMP1, BPESC1, BTBD18, BTN2A1, BTN2A3P, CACNA1G, CADPS, CAMSAP1, CATSPERB, CCT8L2, CDADC1, CDK5R1, CDKL5, CDY1, CMA1, CNIH3, CNTN6,
COL11A1, CREBBP, CRYBB2P1, CRYGB, CSF2, CTAGE1, CTAGE11P, CYP2U1, CYSLTR2, DCAF13, DCAF4, DELEC1, DENND5B, DENND6B, DIAPH2, DIP2C, DKFZP434C153, DKFZP547G183, DLGAP2, DNM2, DOCK3, DOP1A, DPP6, DRD1, DRD3,
DTNA, DYNC2I1, EDA, ELMO2, EMC1, ENDOU, EPHB1, EPHB3, EXOC6B, EXOC7, FAM106A, FAM13C, FBXO4, FBXW10B, FCGR1A, FOXD3, FRYL, GABARAPL3, GAK, GALR1, GARNL3, GFM1, GJA3, GLI2, GON4L,
GP6, GPR135, GRIA1, GRIK2, GRIP1, GRK4, GUCA1A, H4C7, HERC2P3, HESX1, HEXA, HRH4, HTR1A, ID2B, IDUA, IFNA1, IFNA14, IFNA2, IGSF9B, IL17A, IL22, IMPG1, IQCH, IZUMO4, KANK1,
KCNA2, KCNJ10, KCNK13, KIF26B, KNL1, KRT36, KRTAP2-4, LAMP1, LARP7, LINC00588, LOC100131532, LOC100134713, LOC100170939, LOC646934, LOC729164, LTB4R, MAGEB3, MAGEB4, MAGEL2, MAGI1, MAP2K5, MBD2, MED23, MFAP3L, MGAT4C,
MGC2889, MLLT1, MLNR, MOG, MOSPD2, MROH9, MRTFA, MTF1, MYH15, MYO1A, MYO7A, NAGLU, NCOA3, NCR1, NEK1, NEU2, NOP14-AS1, NPAS2, NPBWR2, NPY4R, NRDE2, NSUN7, NTRK2, NXPH3, OLIG2,
OPN1SW, OR10H2, OR1E1, OR2B2, OR2F2, OR2J2, OR3A1, OR3A2, OR7A10, OR7A17, P2RX3, PACC1, PADI4, PAK1, PAPOLB, PAX8, PCDH11X, PCDH11Y, PCDHGA1, PCDHGA11, PCDHGB6, PCDHGC3, PCSK6, PDCD6, PDPK1,
PGP, PHLPP2, PKDREJ, PLA2R1, PLXNB3, PPARA, PPBPP2, PPIEL, PPP2R2B, PRKG1, PRO2964, PTGDR, PTPN1, PTPN21, PTPRJ, PVT1, QKI, RAB11FIP3, RAB40A, RAB9BP1, RALGAPA1, RAVER2, RBM25, RBM5, RFPL3S,
RLBP1, RNF17, RPS14, RPS15, S1PR5, SBSPON, SCN11A, SH3BP2, SH3TC2, SIGLEC8, SLC19A4P, SLC25A42, SLC2A11, SLC2A4, SLC4A5, SLC5A4, SLC6A20, SLC7A4, SLC9A7, SLCO1A2, SLITRK2, SMG7-AS1, SMIM2, SNTB2, SOS2,
SOX1, SOX2, SPATA31F2P, SPO11, SPPL2B, SRRM2, SSTR1, STUB1, SYCE1L, SYN3, SYNGR4, SYNJ2, TAAR2, TAPBP, TAS2R13, TASOR2, TBC1D22B, TECTA, TEF, TEX12, TIAM2, TMEM8B, TNKS, TNP2, TOR1B,
TRIM52, TRIM62, TRMT44, TRPC5, TRPM3, TSC2, TSHR, TTLL5, TTTY2, TUG1, USP2, USP29, USP7, VENTXP1, VEZF1, VHL, VN1R1, WHRN, XCR1, ZNF205-AS1, ZNF221, ZNF81, ZNF839, ZXDB, ZZEF1

Down-regulated or lower (300):
ACADS, ACKR2, ACKR5, ACOT11, ADAM18, ADAM20, AGFG2, AGRP, ALDOAP2, ALKBH4, AMELY, AMN, ANAPC1, ANXA2P1, APEX2, ARHGEF15, ARID3B, ARR3, ASMTL-AS1, ATF2, ATG10, AZI2, BCL2, BMP8B, BOK,
BRAF, BRF1, BUB1, C13ORF41, C1orf174, C3orf36, CAMKK2, CANT1, CASP4, CASR, CCDC134, CCHCR1, CD2BP2, CD40LG, CDC20, CDC5L, CDC6, CDKL2, CDX4, CEACAM3, CENPI, CENPO, CFAP410, CFAP70, CHAT,
CHRNB4, CHRND, CLDN11, CLPP, CNGB3, CROCC, CRTC1, CRYBG2, CRYGA, CST8, CT55, CTNNA3, CYP2A13, CYREN, CYTH3, CZIB, DARS2, DBR1, DCHS2, DCLRE1B, DCTPP1, DDX51, DGCR5, DHODH, DKFZP434A062,
DNAAF8, DNAJB12, DNAJC9, DNTTIP2, DSCC1, DSN1, DTYMK, ECE2, EEF1A1, EFCC1, ELAVL2, ELP6, ENOX2, EPB41L4A, ERCC6L, ETAA1, FAM204A, FAM86C1P, FARS2, FBXL6, FBXO22, FEV, FGF21, FGF6, FKBPL,
FOXP3, FRS3, GABPA, GABRB2, GABRG3, GART, GATA2, GCFC2, GEMIN7, GFRA4, GJB4, GJD2, GLE1, GLRA2, GNPDA1, GOLGA2P5, GP9, GPATCH3, GPR173, GPR4, GRK2, GTF2E2, GTPBP3, GUCY1A2, H3-4,
H3C8, H4C13, H4C2, H4C6, HDGFL3, HGH1, HIRIP3, HOXA2, HOXB8, HOXC11, HROB, HSPA8, HTR5A, HTR6, HUNK, ICAM2, ICE2, IGHG1, IL36R, INO80D, INSRR, IRAK4, IRS4, KAT8, KCNAB3,
KCNC3, KCNC4, KCNQ1DN, KIF25, KIR3DX1, KLF15, KLK14, KLK15, KRT33B, KSR1, LIN7C, LMTK2, LOC100506571, LOC730227, LOC80054, LYL1, LYZL6, MAGEA8, MAP3K10, MRM1, MTMR8, MTNR1B, MUTYH, MYL10, MYO10,
NACA2, NAV3, NCAPH2, NCKIPSD, NCOR2, NENF, NEUROD4, NKRF, NKX2-8, NKX6-1, NOL11, NR2F6, NRF1, NUDT2, NUDT7, NUP54, NUP85, ONECUT1, OPRD1, OR12D2, OR1F1, PAICS, PBOV1, PCBD1, PCDH1,
PCYT1B, PDE11A, PDGFB, PHAF1, PHLDB1, PHOX2A, PIDD1, PIK3R4, PIK3R5, PITX3, PIWIL2, PKD2L1, PLSCR1, PNMA3, PNPLA2, PPP2R1B, PRAMEF11, PRELID3A, PRIM2, PRR34, PRX, PYGO1, QSER1, RAD51, RAD54B,
RARA, RASSF7, RBMS2, RBP3, RDH8, RHBDD3, RHO, RNPEPL1, ROS1, RPL21, RPL23A, RPL32, RPL41, RPL9, RPLP0, RPS10, RPS12, RPS18, RPS29, RPS3A, RPS6, RSPH6A, RSU1, RXFP3, SCTR,
SEC22A, SEMA6C, SGF29, SIRT5, SIX5, SLC25A17, SLC33A1, SLC66A1, SMAD6, SMARCAL1, SMUG1, SOCS7, SPC25, SPTBN4, SUMO4, SUPT20H, SYT12, SYT2, TBX6, TCF20, TCF3, TCP10L3, TESPA1, TFDP3, TIMELESS,
TIMM8A, TMEM151B, TNFRSF25, TNK2, TNNI3K, TRIM17, TUB, TUBA3C, UCHL5, UCP3, VPS33A, WDHD1, WDR4, WDR55, YIF1B, ZBP1, ZFP64, ZFR2, ZNF142, ZNF197, ZNF276, ZNF324B, ZNF639, ZNF79, ZSCAN12

Set: STK38 knockdown 96h A375
